Organism: Homo sapiens
Source: Enrichr library LINCS L1000 Chem Pert
Set type: genes differentially expressed after treatment with a drug or compound
Resource: https://clue.io/

Up-regulated or higher (14):
- ARHGEF7 (Rho guanine nucleotide exchange factor 7)
- ARMH3 (armadillo like helical domain containing 3)
- ASB4 (ankyrin repeat and SOCS box containing 4)
- ATN1 (atrophin 1)
- B4GALT1 (beta-1,4-galactosyltransferase 1)
- CPOX (coproporphyrinogen oxidase)
- CPS1 (carbamoyl-phosphate synthase 1)
- ERAP1 (endoplasmic reticulum aminopeptidase 1)
- ERG28 (ergosterol biosynthesis 28 homolog)
- IL17RC (interleukin 17 receptor C)
- ITGB1BP1 (integrin subunit beta 1 binding protein 1)
- KAZN (kazrin, periplakin interacting protein)
- RRN3 (RNA polymerase I transcription factor RRN3)
- SNHG20 (small nucleolar RNA host gene 20)

Down-regulated or lower (7):
ADARB1 CDK16 CXCR5 HNRNPL PDE4DIP TIMM9 XPNPEP1

Gene set: CPC001 VCAP 6H-sb 222200-10.0
